# CPC014 VCAP 24H-t0518-4011-10.0

Organism: Homo sapiens
Source: Enrichr library LINCS L1000 Chem Pert
Set type: genes differentially expressed after treatment with a drug or compound
Resource: https://clue.io/

Up-regulated or higher (5):
SKIC2, CAPRIN1, SYK, ACTB, ARID5B

Down-regulated or lower (3):
- BAIAP3 (BAI1 associated protein 3)
- CTSE (cathepsin E)
- ASB4 (ankyrin repeat and SOCS box containing 4)
